# Pparg KO mouse GSE24292 sample 3012

Organism: Mus musculus
Source: Enrichr library Gene Perturbations from GEO
Set type: genes differentially expressed after knockdown, knockout, mutation or overexpression of the named gene
Resource: http://www.ncbi.nlm.nih.gov/geo/

Up-regulated or higher (295):
Plk3, Rpl28, Ccl3, Tes, Tnfsf12, Anpep, Ptms, Fabp5, Dhrs1, C5ar1, Ap3s1, Comt, Ctss, Anxa5, Sec61g, Pirb, Apobec1, Mpp1, Prkar1a, Ctsk, Jtb, Cebpa, Lgals1, Uqcrh, Rpl3,
Tec, Dap, Rps27a, Cd24a, Trpv2, Rsu1, Grn, Leprot, Cstb, Degs1, Dnaaf10, Lat2, Atp6v0b, Ugt1a10, Nfe2l2, Snrpb, Anxa1, Ppp2r1a, Capns1, Serpinb6a, Htra1, Rps2, Lta4h, Slc25a4, H3f3a,
Cd63, Smpdl3a, Aldh2, Cdkn1c, Rplp1, Apoe, Rpsa-ps10, Tgfb1, Gnas, Rps7, Rac2, Atp6v1d, Fdft1, Rps27rt, Pira13, Il7r, Arpc4, Dusp1, Gng10, Cdca7l, Serpinh1, Ckb, Laptm5, Blnk, Tpm4,
Slc66a3, C1qa, Mt1, Hk1, S100a6, Sprr1b, Anxa3, Lamtor1, Slc25a39, Ctsl, Naca, Oaz1-ps, Cyb5r3, Dbi, Ctsb, Gpr137b, Rps5, Rps18-ps6, Npy, Syngr1, Mmp8, Rpl13, Rps26, Atp5mj, Gm15772,
C1qc, Azin1, Plp2, Actg1, Rpl7, Rpl36, Sqle, Vps35, Hexa, Rpl6, Pira1, Cd9, Rplp0, AF251705, Rps15a, Tpm1, Atp6v0c, Sptssa, Lgals3, Man2b1, Clic1, Rack1, Lmna, Ahnak, Lilrb4b,
Tmsb4x, Gstm1, Tfrc, Fam20c, Tpt1, Rps3, Daglb, Slc66a2, Crip1, Atp6v1g1, Dcn, Rpl5, Rpl41, Tmem14c, Tuba1a, Lsp1, H2ac6, Pea15a, Rpl27a-ps4, Rnf13, Erh, Folr2, Rin2, Itgb5, Adss1,
Emp1, Stmp1, Mcfd2, Rnh1, Myl12a, Tceal9, Ccl6, Sh3bgrl, Atp6v0e, Hint1, Fermt3, Sprr2e, Rnasek, Tpi1, Rpl22l1, Sat1, Anxa2, Nptn, Naxe, Rps6, Cfp, Tmem176b, Rpl37, Sem1, Tyrobp,
Elob, Arg1, Rpl19, Atp6v0d1, Rpl7a, Cxcl13, Basp1, Idi1, Ywhah, Gm6570, Rpl34, Rps23, Pkm, Rpl23a, Mcm3, Rhob, Gabarap, Cd48, Coro1c, Cd93, Tom1, Cdk4, Ramac, Mid1ip1, Pstpip1,
Cfl1, Rps16-ps2, Wsb2, Rpl37a, Bhlhe40, Snx3, Sprr2a1, Fdps, Msmo1, Pdgfa, Rhoc, Eef1a1, Igf1, Itm2b, Col1a2, Ptma, Calm2, Nsa2, Lmo2, Spp1, Emp3, Tuba1c, Gm11353, Saa3, Sprr2i,
Cst3, Rps10, Myadm, Epn1, Rps6ka2, Cd53, Mrc1, Rpl10, Morf4l2, Cd68, Atp6v1c1, Naglu, Pld4, Hmgn1, Dnmt3a, Lgmn, Plk2, Rps28, Ostf1, Atg12, Cd5l, Map1lc3b, Ndufb11, Tnfaip8, Ifi27,
Rpl8, C3ar1, Dio2, Tcn2, Hsd17b11, Gpr137b-ps, Akt1, Nherf1, Ctnnb1, Ctsa, Adam8, Il10rb, S100a1, Septin7, Atp6v1a, Rab7, Il1rn, Ctsd, Cd14, Arhgdia, Rtn4, Psmd8, Dpp7, H3c14, Itgb7,
Ppp1r18, Smim14, Tcirg1, Glmp, S100a4, Lyz2, Rps19, Snx1, Rbm3, Trappc1, Atox1, Pgam1, Evi2a, Cdk18, Gusb, Atp6ap1, Rpl21, Mmp12, Gnpda1, Eef2

Down-regulated or lower (305):
1110038F14Rik Aars1 Abcc5 Abhd16a Acaa1a Aco2 Acod1 Acp5 Acsl1 Actb Adgre1 Agtrap Ahcyl1 Akr1a1 Alas1 Anapc5 Anxa4 Aoah App Arf1 Arhgdib Arl6ip1 Arln Asns Atf4
Atp1b3 AU020206 AW112010 B2m BC017643 Bcap31 Bcl2a1d Bltp3a Btg1 C3 C78513 Capn1 Capzb Casp1 Ccl2 Ccl5 Cd1d2 Cd302 Cd52 Cd74 Cebpb Chchd10 Chd4 Clcn7 Clec4e
Clic4 Cmtm7 Cnn3 Copb2 Cox17 Cpt1a Creg1 Csf1r Csf2rb Cst7 Ctsc Ctsh Ctsz Cxcl9 Cyba Cybb Daxx Dck Ddit3 Dync1h1 Egr2 Eif1a Eif3c Eng Entpd1
Ero1a Esyt1 F10 F7 Fam120a Fgl2 Fpr2 Fth1 Ftl1-ps2 G6pd2 G6pdx Gbp2 Gbp3 Gbp7 Gclm Ggta1 Ghitm Glipr2 Gm12693 GM2397 Gorasp2 Gpd2 Grcc10 Grina Gtpbp2
H2-Aa H2-Ab1 H2-D1 H2-DMa H2-DMb1 H2-Eb1 H2-K1 H2-K2 H2-L H2-M2 H2-Q2 H2-Q7 H2-Q8 H2-T11-ps H2-T13 H2-T22 Hadhb Hck Hcls1 Hif1a Hmox1 Hp Hpcal1 Hsp90ab1 Hspa5
Hspa9 Icam1 Ifi203 Ifi204 Ifi211 Ifi30 Ifi35 Ifi47 Ifih1 Ifit1 Ifit2 Ifit3 Ifitm3 Igf2bp2 Igkj1 Igtp Iigp1 Il15ra Il18bp Il1a Ilrun Inhba Inpp5b Irf1 Irf5
Irf7 Irf8 Irgm1 Irgm2 Itgal Itpk1 Jak1 Klf6 Krtcap2 Larp1 Lcp2 Ldha Lgals3bp Lgals9 Lipa Lmo4 LOC100504882 Lpl Lrrc59 Lrrc8c Ly6a Ly6c1 Ly6e Ly75 Macf1
Man2a1 Marchf5 Mertk Mmp14 Mpeg1 Msrb1 Mt2 Mthfs Myl12b Myo1f Nampt Ncf1 Necap2 Nfe2l1 Nfkb1 Nfkbia Nomo1 Npc1 Npc2 Nup62 Nupr1 Ogfr Pabpc1 Pgd Pim1
Pla2g7 Plaur Plekha1 Plin2 Plpp1 Plpp3 Pml Pnp Polr2g Pomp Prdx1 Prdx5 Prdx6 Procr Psat1 Psma2 Psma3 Psma4 Psma5 Psma7 Psmb10 Psmb3 Psmb8 Psmb9 Psmc2
Psmd7 Psme1 Psme2 Ptges Ptgr1 Ptpn1 Ptpn6 Ralbp1 Ralgds Ran Rars1 Rasa4 Rela Rnaset2a Rnf10 Rnf19b Rps11 Rps6ka4 Rrbp1 Rsad2 Rtf2 S100a8 Samhd1 Sec23b Septin9
Serpina3g Serpinb9 Sf3b5 Sgpl1 Shisa5 Sirpa Skap2 Slc11a1 Slc31a1 Slc35b1 Slc3a2 Slc48a1 Slc7a2 Slfn1 Slfn2 Snhg6 Snx10 Socs1 Socs3 Sod2 Srst Ssr3 St3gal5 Stat1 Stat3
Stx2 Susd6 Syngr2 Tagln2 Tap1 Tap2 Tapbp Tax1bp1 Tcea1 Tgfbi Tgtp1 Tmod3 Tnfaip2 Tnfrsf1b Trafd1 Trim21 Tspo Tuba1b Twsg1 Txn1 Uba7 Ubb Ube2l6 Ubr4 Uqcrq
Usp18 Vasp Vav1 Wars1 Znfx1

Study: GSE24292
